Organism: Mus musculus
Source: Enrichr library Gene Perturbations from GEO
Set type: genes differentially expressed after knockdown, knockout, mutation or overexpression of the named gene
Resource: http://www.ncbi.nlm.nih.gov/geo/

Up-regulated or higher (393):
1110006E14RIK, 1200016E24RIK, 1810055G02Rik, 2010003K11Rik, 4833417J20Rik, AA986860, Abcc9, Acot3, Actg1, Adamtsl2, Afp, Agpat1, AI132709, AI413582, Alas1, Aldoa, Alox5ap, Alpl, Ang, Anxa13, Anxa5, Apoa4, Arfip2, Arhgap1, Arhgap44,
Arhgef16, Arhgef5, Arl8b, Asns, Tat, Atp4a, Atp6v0e2, B130021B11Rik, Basp1, Bbs2, BC023105, BC029722, BC089597, Bcat2, Bckdk, Bcl6, Bex1, Bex3, Bgn, Bicc1, Blnk, Btla, Capsl, Card10, Casp12,
Cav1, Cbr3, Ccdc120, Ccl2, Ccn2, Ccnd1, Ccng1, Ccnyl1, Cd14, Cd200, Cd24a, Cd34, Cd48, Cd52, Cd74, Cd83, Cd9, Cda, Cdc42ep5, Cebpb, Cep104, Cers6, Cgref1, Cib3, Cilp,
Cldn2, Cldn7, Clic5, Col1a1, Col1a2, Col3a1, Col6a1, Col6a2, Col6a3, Cpne8, Cpxm1, Crip1, Crispld2, Crygn, Cs, Csrp1, Cxcl13, Cxcl14, Cyba, Cybb, Cygb, Cyp2b13, Cyp2b9, Cyp2d12, Cyp2g1,
Cyp3a41b, Cyp4a10, Cyp4a14, Cyp4f16, D17H6S56E-5, Dbp, Ddit3, Ddit4, Ddit4l, Ddr1, Dglucy, Dkk3, Dpt, Dusp6, Dyrk3, Ednrb, Efhd2, Eid1, Elf3, Emilin1, Emp1, Emp2, Enpp5, Epcam, Erlin2,
Fam32a, Fgf21, Fhad1, Filip1l, Flvcr2, Fmo2, Fmo3, Frk, Fstl1, Fundc1, Fundc2, Fxyd3, Fxyd5, G6pc3, Gal3st1, Gas6, Gde1, Gdf10, Gdf15, Gdpd3, Gem, Ggps1, Gipc2, Gja1, Gja4,
Glis3, Gm13889, Gm3579, Gm8615, Gm9983, Gnpda1, Golm1, Golph3l, Gpat3, Gpx3, Gpx7, Gsn, Gstm3, H19, H2-Aa, H2-Ab1, H2-Eb1, Hamp2, Hao2, Hbb-b2, Hexb, Hjv, Hmox1, Hook2, Hsf2bp,
Hspa1a, Hspa1b, Icam1, Idh3g, Ier3, Ifi27l2b, Ift122, Ift74, Igf2, Igfbp3, Igh-VJ558, Ighg2b, Igkv6-23, Igkv8-30, Iglc2, Ints2, Ip6k2, Irf6, Irf8, Isg20, Islr, Itga8, Itgb8, Jchain, Jdp2,
Jun, Junb, Kcnj8, Kctd17, Klf6, Krt18, Krt19, Lad1, Lamc3, Lcn2, Lgals1, Lgals3bp, LHFP, Lhpp, Lilrb4a, Lipt2, Lnx1, LOC100038947, LOC100504837, LOC74457, Loxl1, Lpl, Lratd2, Lrrc75a, Lrrc8b,
Lrtm2, Ltb, Lum, Ly6d, Ly6e, Lyz2, Mapkapk2, Mcrs1, Med28, Meg3, Mfap4, Mfge8, Mfsd2a, Mgp, Mindy2, Mirg, Mknk2, Mlh1, Mlkl, Mmp2, Mogat1, Mogat2, Mrs2, Mt2, Mtmr11,
Mustn1, Mxra8, Myadm, Nbdy, Ndrg3, Necap2, Noct, Npc1l1, Npdc1, Ntrk2, Nudt3, Oat, Ocln, Ogn, Olfml3, Orm2, Orm3, P4ha1, Pamr1, Pcp4l1, Pdgfra, Per1, Pf4, Pfkfb3, Phlda2,
Pik3ap1, Plac8, Plek, Plet1, Plgrkt, Plk3, Plp2, Plpp5, Pls1, Pnpla6, Ppl, Ppp1cc, Prlr, Prom1, Prr15l, Ptgds, Ptger4, Ptgfrn, Ptp4a1, Pmp22, Pxmp4, Tns1, Pygb, Rab30, Rad51b,
Ralgapa2, Rasgef1b, Rbp1, Rcan1, Rcn3, Rdh9, Rec8, Relb, Rell1, Ren1, Rfk, Rhbdf1, Rhob, Rhoj, Rian, Rogdi, Rtn4, S100a11, S100a6, S100a8, S100a9, Sbk1, Scara3, Serpina7, Serpinb1a,
Serpinb6a, Serpinb6b, Serpine2, Serpinh1, Sftpd, Sgk1, Spp1, Shb, Slamf9, Slc18b1, Slc19a3, Slc1a2, Slc25a24, Slc25a34, Slc25a51, Slc34a2, Slc35g1, Slc39a2, Slc39a5, Slc44a4, Slc5a1, Slc5a6, Slc6a8, Smim22, Smoc2,
Snx17, Socs3, Sos2, Sox4, Sparcl1, Spint1, Steap4, Sumo1, Susd6, Tbc1d10b, Tgm1, Thbd, Thbs1, Tifa, Tlr2, Tm4sf4, Tmc4, Tmed3, Tmeff2, Tmem175, Tmem184a, Tmem237, Tmem45a, Tmem50b, Tmprss4,
Tmsb10, Tmsb15l, Tpm4, Trim47, Tspan3, Tspan8, Ttc39a, Ubd, Ucp2, Usp2, Vamp3, Vasn, Vil1, Vim, Vipas39, Wfdc2, Xlr3b, Xlr4c

Down-regulated or lower (206):
1700012D01Rik, 1700066M21Rik, 4833411C07Rik, 4932439E07Rik, A930036K24Rik, Aadat, Acacb, Acly, Acss2, AI195470, AI317395, AI503316, Ak4, Aldh1b1, Amdhd1, Amy1, Ank, Apol9b, Aqp4, Aqp8, Arhgap26, Arrdc3, Asic5, Asl, Aspa,
Aspdh, Aspg, Bckdhb, Bdh2, Bst2, C730036E19Rik, C9, Cadm4, Cadps2, Ccdc162, Ccdc25, Ccl9, Celsr1, Ces1e, Ces2a, Ces2b, Ces2c, Ces4a, Cfhr3, Chic1, Chka, Cish, Cited2, Clec2h, Clpx,
Clybl, Cnmd, Cry1, Crybg3, Csrp3, Cyp26a1, Cyp2b10, Cyp2c38, Cyp2c39, Cyp2d40, Cyp2r1, Cyp39a1, Cyp4a12a, D18ERTD232E, D9Wsu90e, Daglb, Dct, Degs1l, Dhcr7, Dhtkd1, Dipk1a, Dnase2b, Dusp14, E030016H06Rik, Egr1,
Elovl3, Elovl5, Emc9, Etfbkmt, Etfrf1, Etnppl, F2r, Fam47e, Fam89a, Fasn, Fgf1, Fmn2, Foxa2, Foxq1, Ftcd, Gas1, Gas2, Gbe1, Gbp10, Gbp2b, Gbp6, Gldc, Gls2, Gm20319, Grem2,
Gsdmd, Gvin1, H2-Q8, Hal, Hectd2os, Hgfac, Hmgcs1, Hsd11b1, Hsd3b2, Hsd3b5, Ido2, Ifi44, Igf1it, Igfbp2, Irf5, Isg15, Khk, Klhl7, Kyat3, L3hypdh, Leap2, LOC102635020, Lonrf3, Lrfn3, Lrit1,
Mgmt, Mid1ip1, Mir1931, Mkx, Mme, Mn1, Moxd1, Mreg, Mrps27, Msmo1, Mst1, Mup10, Myom2, Nat8f5, Nlrp12, Nxpe2, Obp2a, Ociad2, Olig1, Onecut1, Osgin1, Paox, Papss2, Paqr3, Pcsk9,
Pdhb, Pdk1, Pfkfb1, Pglyrp2, Phlda1, Pigr, Pklr, Plcl2, Pmvk, Polr3g, Pou2af2, Ppp1r3b, Prxl2b, Pttg1, Pyurf, Qprt, Raet1a, Rarres1, Retsat, Rfx4, Rnase2a, Rnf125, Rpl17, Rsad2, Scd1,
Sdr42e1, Sdr9c7, Serpina12, Serpina4-ps1, Slc13a2, Slc26a1, Slc3a1, Slc43a1, Slco1a1, Slco1a4, Smyd2, Acat2, Sox6os, Spsb4, Sqle, Srebf1, Sucnr1, Sult5a1, Syde2, Tars1, Tex12, Thrsp, Tlcd2, Tmem97, Trmt9b,
Ttc39c, Tyw5, Ugt2b38, Upp2, Usp18, Zfand4

Set: MIR122 KO mouse GSE27713 sample 2407
Study: GSE27713
